Organism: Homo sapiens
Source: Enrichr library L1000 Kinase and GPCR Perturbations
Set type: genes differentially expressed after knockdown, knockout, mutation or overexpression of the named gene
Resource: https://clue.io/

Up-regulated or higher (300):
ACKR2 ACOXL ADAMTS20 ADAMTS6 AGBL3 AICDA AIRIM ALDOC ANKRD53 APOBR ARFGEF2 ARHGAP24 ARHGEF15 ARID5B ARL14 ARL6IP4 ATG10 ATP5MG B3GNT3 B9D2 BMPR1A BMS1 BRCC3 BRSK2 C22orf31
C5 CABP1 CACFD1 CARF CC2D1A CCDC144A CCL1 CCR7 CCT8 CCT8L2 CDH4 CDHR5 CDK13 CES1 CLCN2 CLK3 CNGB1 COLEC11 COX6A1 CSNK1G1 CSTF3 CTAGE1 CTLA4 CWF19L1 CYCS
CZIB DBF4B DCAKD DCUN1D1 DGCR5 DLG3 DLGAP1 DLGAP2 DLGAP4 DNAAF5 DNAH2 DNAJB14 DNAJC6 DRICH1 DTWD1 DUSP21 DYM DYSF EFNB1 EGR1 EIF4A2 ELAC1 ELP6 ENTREP2 EPCAM
EPM2A ERCC5 EXOG FAM182A FBXW4P1 FEM1B FHOD3 FILIP1L FKRP FLJ42627 FLT4 FSCN2 GAB1 GABRA4 GCC1 GEMIN2 GID4 GOLGA4 GPR75 GPR88 GRIK1 GRIN2B HACL2 HCG4 HCN4
HCRTR1 HECW1 HESX1 HNRNPA3P1 HS3ST1 HTR1E HTR2A IFNA8 IGH IGHA1 IKZF1 IL21 IL36G IL5RA ILKAP INPP5D JAG1 JPH3 JUND KCNG1 KCNV1 KDM6B KIAA1614 KIAA1654 KIF16B
KIF25-AS1 KIR3DX1 KLHL35 KRT19P2 KRT32 KRT33B LARP7 LIN28A LOC100288594 LOC155060 LOC729164 LRRC40 LRRTM4 MAL MAP1A MASP1 MAU2 MBD1 MDM4 MED14 MEF2A MID2 MKRN3 MLL4 MLLT10
MNAT1 MPP2 MSH4 MSI1 MTMR12 NDST3 NF1 NKX6-1 NRIP2 NRXN1 NUP54 OCLM OGFR OPRK1 OR2F2 OSBPL1A PARVA PCDH11X PCDHGA8 PCNX2 PDE12 PDX1 PEG3 PHAF1 PLSCR2
PNN POLH POLR1B POU3F2 PPARD PQBP1 PRAMEF11 PRDM10 PRDM16 PRPF40A PSG1 PSG9 PTBP1 PUS3 RAB11B RAB21 RAB3GAP1 RABL6 RAD50 RALGAPA1 RALYL RAPGEF3 RBBP6 RBM17 RCE1
RGS10 RGS12 RNF17 RNF8 RNLS RNPS1 ROS1 RPL19 RPL37A RPS15 RREB1 RRS1 RS1 RUSC2 RXRB SAFB2 SAMD4B SCAND2P SCG5 SCIN SEC63 SH3GL3 SHISAL1 SHOX2 SLC16A7
SLC26A10P SLC2A8 SLC4A10 SLC4A3 SLC5A4 SLCO5A1 SLITRK2 SLITRK5 SMG6 SMR3B SNRK SNX29 SOX18 SPPL2B SSX7 ST7L STAP2 STXBP5L SUZ12P1 TAF6L TARS2 TAS2R1 TAS2R10 TASL TCFL5
TCP10L TERT TEX12 TFG THAP9 THPO TIAL1 TIGD6 TLN2 TM2D3 TMBIM1 TNKS TNNC1 TOB2 TOX4 TRABD TRMO TRMT61A TRPM3 TRPV5 TWNK UQCC1 USP27X VEZT VIPR2
VPS13B VWF WIZ WRNIP1 XRCC6 XYLB ZBTB7A ZFP2 ZFP64 ZNF10 ZNF132 ZNF155 ZNF175 ZNF221 ZNF235 ZNF337 ZNF355P ZNF362 ZNF550 ZNF614 ZNF667 ZNF669 ZNF692 ZNF701 ZNF93

Down-regulated or lower (300):
LARS2, IDE, NRIP1, GET1, IDS, CELF1, CBR1, SPTA1, ECEL1, PRMT2, PTGDR, OTUD3, BRS3, MRPL49, HEMK1, SAR1A, MAP6D1, SAGE1, MIS12, NBR2, CELA3B, CDKL5, INS, M6PR, BCKDHB,
C11orf68, MTMR4, CHD1L, TIA1, PSMB6, MATCAP2, RHOT2, RAB2A, MAN1A2, ABCC9, CEBPA, STRA6, CTC1, SLCO4C1, MMP27, NMUR1, CEP70, LRRC14, YIF1B, NR5A2, TEX13A, GPHN, XYLT2, BMP3, MIIP,
PXN, NAGLU, RHOV, APEH, PFKFB4, PHGDH, C1R, MOS, TIAM1, RNF5, ABL1, MAPK4, TCF7L1, DLX4, LEPROT, TSC22D4, ITGB5, OAZ3, TSPAN4, GTF2H4, NXPH4, MPZL1, BMPR1B, GLRX3, DAG1,
EPB41L4A-DT, SNTB1, SQSTM1, MYL4, TMEM109, RBL2, CREBZF, PITX1, HOXB7, THOC5, JAKMIP2, SGSM3, LCMT1, AP1B1, SORT1, SMARCA2, GPAA1, EMC9, RBMY2FP, PGBD5, MFAP3, TMEM121, PHF8, PEX16, AFF4,
TRPM2, MTX2, HOXD1, HECA, ADPRH, GUSBP11, TSNAXIP1, NKIRAS2, MAPK8, CENPT, COPS7A, NHLH1, CLASRP, CYP2A7P1, SLC35B1, TSSK1B, C6orf15, PACSIN2, LRRC3, CASQ1, DIMT1, SEC14L1, KDELR2, GPR39, ISOC2,
MRPS18B, IKBKG, CD28, NENF, RDH11, RAB5A, FAM110D, LYZL6, GJA3, PHF2, ERMP1, SPATA6L, NPY4R, RBM8A, USP47, ICMT, STAG1, HEATR3, SLC1A6, TNFRSF25, LIMK1, RO60, TBCC, CRHR2, THRB,
MAPKAPK2, EMID1, GORASP1, IFT20, GCFC2, CHRM2, SLC50A1, ZC3HAV1, BFSP2, N4BP3, TRAK2, COG2, DAZAP2, GRIA4, BMP10, OR10J1, CHRNB1, UTP20, PLS1, RWDD2B, UXS1, PCDHGA3, GAMT, KCNK7, PAPOLA,
ERAP1, SDF4, STK25, MILR1, TRPC7, GABPB1, WDR25, MBNL1, CNIH3, KCNQ3, NUP88, TPD52, ZER1, RTCB, INTS5, CYP2C19, MAP2K2, CPA2, ETFB, SS18L2, B4GALT1, RAB26, RFC2, HNRNPH3, PTOV1,
RAB7A, TAF6, FOXJ3, CAMK1D, CENPA, SLC6A9, DHFR, MIP, UBE2L6, PDCD2, ZCCHC4, SNAPC5, PDE3A, SLC35D2, C1orf35, KLHDC2, CRYAB, TM2D1, DHRS12, KRT35, SHOC2, PHTF1, EPB41L2, FIBP, GZMM,
TP53BP2, MMP2, SLC39A1, COX6A2, CD163, PNPLA3, FOXB1, KLRF1, IMPDH1, PGRMC1, SNX11, SUZ12, AASS, EXOSC4, RHOG, IGLV6-57, LSM7, HMCES, ADCK2, GTF2F1, B3GAT3, SHH, MRPL33, CKS1B, INSL4,
TATDN2, EIF4G3, ADAM12, FOXRED2, GSTM2, STUB1, KIF18A, TTC27, DOLK, EHMT2, ELL, MMP19, CCL21, PKMYT1, GPR107, EIF4EBP1, ZNF318, CENPM, NPM3, KLC2, GNA11, RAB23, FAM153A, ICAM5, DGUOK,
ADAM11, CCND3, FAM30A, SLC1A3, IQCK, RHBDF2, NT5M, APPL1, DNM2, SETD4, IFNAR1, ARNT, GRID2, PHB1, RHPN1-AS1, WDR82, EXOSC7, SLC19A3, HSPA14, COQ6, HTRA2, C2CD5, CST1, UBA2, FGD2

Gene set: BDKRB2 knockdown 96h A375
